# CCL20

Organism: Homo sapiens
Source: Harmonizome dataset LINCS L1000 CMAP CRISPR Knockout Consensus Signatures
Set type: gene perturbation
Association: gene-gene associations by differential expression of gene A following perturbation of gene B
Measurement: gene expression by L1000 assay

chemokine (C-C motif) ligand 20. This antimicrobial gene belongs to the subfamily of small cytokine CC genes. Cytokines are a family of secreted proteins involved in immunoregulatory and inflammatory processes. The CC cytokines are proteins characterized by two adjacent cysteines. The protein encoded by this gene displays chemotactic activity for lymphocytes and can repress proliferation of myeloid progenitors. Two transcript variants encoding different isoforms have been found for this gene. [provided by RefSeq, Sep 2014] (NCBI Entrez Gene Database, 6364)

Increased expression (250):
DLK1, TIMM22, RNF167, PLK1, SERPINE2, GNA11, ATP6V1D, PEG3, PLOD2, CSRP3, COPS7A, PBX1, LTF, SVIL, TNC, PACSIN2, GUCY2C, GPX3, NUCKS1, WASHC4, MAT2A, H1-0, PLPP3, SLC25A11, MEIS2,
APOBEC3B, APMAP, DIRAS3, ANXA6, IDH2, C1R, RAD23B, TMEM158, DES, DPYD, NUPR1, MRTFB, NTS, NPY, KCNMB1, HS2ST1, RXRA, PITX3, FBXO11, TRAPPC3, SCAMP4, LTBP2, NFIC, MB, DMPK,
BIN1, PRKACA, CHI3L2, PACSIN3, PRKACB, TRIB2, TBL1X, EREG, APOC2, PRKAR2B, CITED2, PITX1, CNR1, PDE8B, GBE1, RERE, LAPTM4B, KLHDC3, CALR, ACSL1, GALNT1, ATP1A1, SPRED2, CAMK2N1, ADGRE1,
PSMD3, PRMT1, TMEM38B, BTK, DGKZ, FERMT2, P4HB, DENND2B, ENO2, CBX6, WDR7, EIF5A, CPVL, KCNK3, MAP3K5, HYOU1, RAB20, KYNU, CHD8, SORBS2, TRIM28, NACC2, MYBPC2, EHBP1L1, TAF15,
VNN1, GSDME, LCN2, UAP1, C1orf115, SREBF1, CST3, TMEM106C, RTN3, FAM3C, BIRC5, NOVA1, YKT6, CCL20, SLC3A1, LEPR, GALNT10, PSRC1, CDC42EP4, SMTN, ARID4A, APOB, SHISAL1, VPS45, ARB2A,
KDELR1, DLGAP5, SELENOW, PRG2, SOD2, KIF1B, PFN1, USP13, ZFP36L1, KANK2, CKM, PDLIM7, FJX1, ITIH2, P3H2, EMX2, SELENOP, NIBAN1, NCKAP1L, ZNF274, FOXL2, PHB2, NUP133, BTBD2, OGFOD3,
HOXC10, IGFBP1, SUN2, RAB13, MLF2, NT5DC2, GAS1, TARDBP, UQCR10, PBXIP1, ITGAE, FLNA, GARS1, WT1, KIF20A, TGFB1, DCXR, CAV2, SSBP2, ALDH1A2, SOAT1, CYBRD1, FHOD3, ACTN1, MAPKBP1,
PYROXD1, SPC25, TMT1A, H1-10, HBZ, PCNT, CHI3L1, ARL8B, GTF2H4, LMNB1, NELFB, NCAM1, ITGA5, M6PR, KYAT3, SLC25A14, PRR7, MTCL1, SMARCA4, PRRC2A, ACP2, CEBPA, ZBTB18, HSPB7, EMP3,
SLPI, GLB1L2, PPP2R1A, CD19, PIMREG, PRKCSH, RETN, RAB27A, EPHX1, FOXM1, CDK14, ARMC8, ZCCHC14, SIDT2, HSPB1, CD164, NDP, LRIG1, FXYD2, NUCB1, EFHC2, TRMT5, H2AX, MMP7, CEP70,
ACADVL, RCAN1, AK4, ACP3, NPLOC4, ACO1, BSPRY, IQCE, HP, ADAM9, ZIC1, IDO1, MRPS28, KIF15, PKM, TDO2, NSMF, FXYD6, CXCL1, PPP3CB, ARF5, GPRC5B, ALDH4A1, TOP2A, PDLIM3

Decreased expression (250):
IFI27, GNAS, CXCL14, ADIRF, XPO7, FABP5, S100A10, MX1, INHBA, IFI44L, CLIC5, IFIT1, THBS2, CYP4B1, HERPUD1, MXRA5, RGCC, SPINK1, PELI1, TRIM22, EGFL6, FRZB, ANOS1, CXADR, LOXL1,
ISG15, OAS1, IFIT3, CHAC1, LAMP5, COL5A2, GUSBP3, ASS1, TFPI2, RSAD2, TXN, FN1, HEY1, ADO, FABP4, ISG20, ECM1, CCN2, IFI6, SPARC, EGR2, IFITM1, POSTN, PLAT, CEACAM5,
FKBP11, ATF3, RAPGEF5, LSM5, DYNLL1, KLF6, SEMA6A, LAMP3, MBOAT7, RGS5, LMCD1, SLC30A1, EPB41L3, CDKN1A, OAS3, F2RL1, ACTA2, DDX21, OLFML2A, ASPA, JCHAIN, TPBG, OLFML3, XIC, LXN,
SCUBE2, SELENBP1, GGH, TMEM176B, BTG3, NPIPB3, FEZ1, GULP1, RPS27L, IFI44, XBP1, IRF7, ALDH5A1, SERINC5, DNAJC12, COL10A1, GSPT2, CYB5R2, COX5A, UCHL1, GPX2, GPA33, CD55, ANXA2P2, AOPEP,
BEX1, TUBB2B, GOLGA8H, CA2, SERPINA1, CYTIP, MX2, QPCT, PDGFRL, SLC20A1, SPATS2L, ECM2, OAS2, CEACAM7, BHLHE41, CEMIP, CSRP2, TIMP3, MYO1B, HSPB8, FBXW7, NEBL, HBB, ASPN, RASA4,
COL14A1, HSP90AA1, ATP8B1, EIF5, SEMA5A, BGN, PRSS3, MICAL2, LRP4, IER5, COL11A1, TLR4, EIF2S3, PCSK5, DMTF1, CD99, DMAC2L, BCAS1, CST1, CDH11, MFAP4, CEP15, TM4SF1, JMJD1C, SH3BGRL3,
GPX7, ZNF160, TNFRSF10B, SLC7A11, CNIH4, THBS1, RET, TCP1, ADGRF5, CTSK, CEACAM6, AQP1, LRRFIP1, TAP1, GPM6B, TENT5A, ANXA1, HSPA1A, SLC2A1, TPD52, PIEZO2, FERMT1, EHD3, LRRC17, LAMB1,
PFDN4, ZMAT3, GPRC5A, ZNF706, CA4, CXCL10, CD93, MCL1, FAR2, ARPP19, GTF2H2B, LRRC37A3, FLRT3, NPY1R, ELOC, MATN2, SYBU, FGF13, DAXX, SSPN, EDNRA, TMEFF1, HSPA6, FA2H, NEDD9,
TCF7, AQP3, ANKRD11, HOXD1, TMEM243, PTGS2, ESRP1, MME, PTN, CSNK1G3, IGF1R, EMP2, COL16A1, RFTN1, TSPAN1, H2AC6, PSMA7, PALLD, CFAP20, COMP, NTM, MRPL18, DUSP10, MUC2, MAF,
ABCA8, TSPAN8, HGF, S100A11, DTX4, SERPINB9, PTK6, STC2, PPA1, CHMP1B, MECOM, LPAR1, NEK3, ACOT7, CACNA2D2, OSBPL2, PIGP, SNAI2, ASAP1, GLT8D2, AHNAK2, TMEM176A, ZNF536, PARP4, LGALS3BP

Link: https://ncbi.nlm.nih.gov/gene/6364
